Perturbed factor: HSF1 (DataSet_03_129)
Species: Homo sapiens
Database: KnockTF
Method: differential expression after knockdown or knockout of a transcription factor or cofactor; direction is not given

Most changed genes, in the source's order (500):
CRYAB, ARRDC4, SNAI2, SERPINB8, HSF1, GPAT3, F13B, NOSTRIN, DNAAF11, ATP1A3, NMRAL2P, CTH, RFPL4A, NRARP, SYP, SLC7A11, CHGB, HSPB1, PNRC2, AKR1B10, FAM111B, MYLIP, PLA2G12B, OXTR, ZBTB41,
HEY2, RUNDC3A, PSG3, SLC39A8, TOP2A, TMC7, MYBL2, SGMS2, ZNF483, SLFN5, ERO1B, KRTAP4-4, SHCBP1, TMEM198, GPR137B, PBK, CDA, ANTXR2, AHSA1, DYNLT3, TAF9B, EGR1, ZNF391, HIKESHI, DUSP10,
FYCO1, DUSP5, ARG1, FRMD4B, LRRC8B, HELLS, STMN3, ANGPT2, KIF2C, MYO1A, ATP6V0D2, SMC1A, MCM3, CTSE, FANCI, HSPH1, PPID, WDFY1, CLGN, CYP17A1, DLGAP5, PLA2G2A, BEST1, ZNF814, EIF4E3,
HEY1, HMGN3, STK17B, PXK, S100A11, PDGFA, ZNF230, TUBE1, BCL2A1, BAMBI, FOXM1, OTUD4, SNAI1, CYP7A1, CPS1, NFE2L3, BUB1, KIF15, TMCO1, IL21R, OR5M10, SPC25, SESN2, NCAPH, ZNF222,
NAT8, GINS1, RBM47, CAPN2, KIF4A, RCN1, H4C4, CYP4F2, GPRC5B, KLF5, HSPA6, AGPAT5, CNNM1, TMPRSS2, PSG7, ZNF823, ANLN, CENPA, RNF125, SALL2, UGT2B4, ASB2, WDHD1, SERPINH1, LRIG3,
ZNF235, CDK1, CD14, TMEM145, NCAPG, HSP90AB3P, KRTAP3-1, CNN2, FANCD2, KIF3A, CLDN6, POLR3G, CSRP1, GDAP1, PRTG, GABRG1, TUSC3, ESCO2, GPR146, CDCA5, GEM, SUGT1, C9orf57, RBMS2, MELK,
TNFSF15, SPC24, ZSWIM6, POLR2A, MCM8, SERPING1, PITPNC1, XRCC2, DPY19L1, SETD7, CENPH, PCYT1B, FNDC3A, THAP2, HACD3, NIPAL1, ZNF605, TOR1AIP1, DSCC1, PLGLB1, TES, DNAJB1, ZNF432, CPOX, CENATAC,
HSPA13, ARHGEF26, ULBP1, GCLM, MTMR6, SPAG5, MMP7, POLQ, POLE2, TSPYL4, TMOD1, PRLR, BMP6, MDK, POLA2, LUZP6, VLDLR, DIAPH3, SLC2A12, POPDC1, CEP78, CHEK1, H2BC3, FOSL1, NT5C2,
HCN3, HBEGF, RND3, OGFRL1, OTUD6B, KIF20A, PLGLB2, FABP5, CHAF1B, NEXN, MMP11, TBX10, MCM10, IL33R, GINS2, GPR75, KIF20B, BUB1B, GPN1, CHRNA5, AURKB, EIF2AK3, BAG4, MAD2L1, PTCH1,
APOBEC3G, RNF103, TP53TG3, ZNF280B, KLF4, PTPN21, CDK6, KIAA0040, WDR76, SLC26A2, DRD5, SLC25A24, CTSO, HSP90AA4P, DYDC2, ZNF354A, RBM24, MXD1, ERN1, RUBCN, SALL1, AGR2, CDK8, BRIP1, ARHGAP42,
SKA1, SNX16, LRP10, SUV39H1, ELOVL7, TYW3, HCCS, RASSF3, F2R, SYT11, DAAM1, HSP90AB2P, ADHFE1, NALF2, DEDD2, CGREF1, CCNE2, WASF1, ANK2, KIF18A, HHIPL2, GTF2E2, RTBDN, CHORDC1, HSD17B2,
APAF1, HNF4G, ITGA6, GNAI1, RNFT2, SLC25A40, SNRK, DLX2, ZWINT, CSRNP1, SPSB1, FAM171A2, CCNA2, DET1, ZNF204P, TPRG1L, AQP10, FAM177A1, ZNF426, KLHL24, MORC4, TAF1A, RRM2, CREB5, DUOX2,
CCNB2, G0S2, TTC39B, GPCPD1, PRDM7, ITGB3BP, ZNF711, INHBE, CCNG2, TANC1, TMEM232, UNC5B, H2BC14, MPZL3, SKP2, ZNF780B, PTPRN2, ZNF268, PLEKHH1, ZNF585B, PRR11, CCPG1, DYRK2, S100A2, PAQR9,
STC1, PCLAF, SOCS2, HERC4, PLEKHB2, CSF3R, ATG12, ECM2, PMFBP1, NEMP1, JMY, ALKBH3, ANXA3, MT1F, CCDC122, BEX1, RRM1, RARB, CAMTA1, VTRNA1-3, P2RX5, LOXL4, AZIN1, CHAF1A, SPINT1,
ZBTB20, ASPM, CDH5, ZNF583, POLR3F, EME1, DEPDC4, TRIP13, RECK, ZNF699, HSPA4, RNF217, MYO7A, TRIM31, NCAPD3, ADH4, ATAD1, PI4K2B, FAM20C, GPR83, FNDC5, CPLX2, BRCA1, FBXO4, H3C2,
AGA, PFKFB1, TUFT1, PRMT2, H2AC20, BTG1, RAC1, MTF1, MRPL1, MKI67, LRRC2, OSR2, TMEM87B, DHFR, FSTL3, DCUN1D5, SNRPA1, PFKFB2, KAT2B, LPCAT2, SELENOM, MT1E, RHOBTB1, SLC5A11, CCDC59,
COL6A1, RANGAP1, RAD54L, KIF11, RTKN2, ASF1B, ZNF280C, CENPBD1P, EID3, PLEKHM1, SLC7A1, LDLRAD1, LY86-AS1, TFDP1, HSPA1A, SCN1A, ADH6, H2AC21, ZNF267, MGAT5, KLKB1, H2BC9, RGMB, BCLAF1, ZNF26,
RDH12, PCDHB9, VMAC, SELPLG, HSD17B6, TMEM229A, TLR6, H4C12, PIGA, DCK, ADRB3, FBXO30, ARAP2, MMP20, GDA, SPRY2, ERICH1, DPYSL4, PIP5K1B, SPIRE1, SERPINA10, SNORA62, TXNDC16, STIP1, ANKS4B,
ALOX5AP, GINS4, HSPA1B, AP1S3, TAGLN, CCNB1, ZNF570, GLIPR1, MAPK8IP2, DYSF, AHNAK, BAG3, IL12A, MED20, SPRR2B, FOXP2, LMBR1L, ZDHHC22, PPARGC1A, ABCB4, RAB22A, ZNF233, MND1, RNF149, FBXO6,
HIBCH, ZNF221, SLC16A6, TMPRSS3, RAB3C, OLAH, IQGAP3, UGCG, PLP1, MERTK, SLC2A10, FKBP14, CD274, AP3M1, PMAIP1, PLK2, SYT7, IRAK1BP1, EFNB2, OR6B2, NT5E, ZNF84, DUSP4, SGO2, FAM86DP
